FTX-ASO_G0230590_AD_03-DEGs
Homo sapiens, Enrichr library FANTOM6 lncRNA KD DEGs

Set type: genes differentially expressed after knockdown, knockout, mutation or overexpression of the named gene
Resource: https://fantom.gsc.riken.jp/6/

Down-regulated or lower (8):
- ATP6V1E2 (ATPase H+ transporting V1 subunit E2)
- DOK6 (docking protein 6)
- FTX (FTX transcript, XIST regulator)
- IMPA2 (inositol monophosphatase 2)
- KDM4B (lysine demethylase 4B)
- MYLIP (myosin regulatory light chain interacting protein)
- PITX1 (paired like homeodomain 1)
- STAT5B (signal transducer and activator of transcription 5B)
